# Indomethacin-12 mg/kg in Water-Rat-Liver-5d

Organism: Rattus norvegicus
Source: Enrichr library DrugMatrix
Set type: genes differentially expressed in rat or human cells and tissues after a compound
Resource: https://ntp.niehs.nih.gov/drugmatrix/

Up-regulated or higher (344):
Havcr1 F10 Atp5mf Pecr Zeb1 RGD1561181 Usp5 Atp6ap2 Rps19 Fmo3 Scn4a Pcolce S100a4 Chmp5 Lrp11 F5 Ccl2 Clta Enc1 Cycs Golga7 Cd53 Gemin6 Vim Tacr1
Slc4a4 Plpp5 Rpsa Mrpl43 Aadat Hadh Wbp1l Pcsk6 Eif3h Snrpel1 Arf4 Eif4a1 Vdac2 Lcat Sub1 Txnip P4hb Timm8a1 Shmt2 Hsbp1 Slc38a3 Plpp2 Ugdh LOC498277 Lsm5
Sdf2l1 Gsap Gpnmb Decr1 Popdc2 Nme2 Mrps12 Fabp7 Plpbp Cyp7a1 Nlgn2 Mgp Rhoc Serpina7 Srm Rps5 Hspe1 Glul Pla1a Rbbp6 Tm4sf4 Pnp Dcn C1qc Tceal9
Glod5 Txndc12 Pgam1 Rpl23 Atp6v1f Rpl10a Orm1 Sod2 Timcc Fgb Ibsp Eef1b2 Rps20 Ankrd13c Apoa2 Lamtor2 Tgm2 Cfi Uba2 Pacc1 C2 Lyz2 Hmox1 Churc1 Emc3
Kcna2 Rpl12 Rbm3 Itih4 Icam1 Cyp2c22 Creld2 Dnaja2 Stat3 Cd74 Psmd6 Mrps5 Sparc Ccl22 Mrps7 Ciao2b S100a16 Mrpl41 Tmem14c Cisd1 Minpp1 Fmo5 As3mt Nrbp2 Ssr1
Sds Selenoh Rps3a Tmed10 Vps51 Plac8 Rdh16 Tmem176a Pum3 Ran Npc2 Atp6v0b Ghdc C9 Nqo1 Pnpla2 Mtss1 Apoa5 RT1-Da Timm10 Atp5pb Myo1b Isyna1 HIAT1 Ybx3
Srsf11 Rpl10 Os9 Asgr1 Proc Ube2b Kcnj8 Cdv3l1 Npm1 Fkbp11 Snx5 Pdlim1 Etnk1 Cebpd Zfand6 Rab11a Pdia5 Anxa1 C4bpa Lbp Tyrobp S100a9 Wnk4 Sult1a1 Sec11a
Rnasek Atp1b1 Rcl1 Ufsp2 Cxcl1 Fetub Gtf2h5 Hypk Cp Rps17 Hp Plpp3 Rps10 Herpud1 Son Ndufb5 Irf2bpl Pdia3 Pon1 Pck1 Mrpl17 Ndufv2 Nudt4 Ifrd1 Rps11
Btg2 Fam237a Lgals3 Gda Serpina11 Slpi C1qbp Tmem256 Hnrnpf Gabarap Lcn2 Sorbs1 Abhd8 Uqcrh Hnrnpk Ssr2 Asic3 Smim7 Dph3 Mtx2 Hmga2 Cd302 Cox7a2l Serping1 Akr1c14
Tram1 Prkar2a Gys2 Fth1 Atp5f1d Mrpl53 Bri3 Tcp1 Ctss Ece1 Cops9 Rps6 Rab5if Tmed9 Cstb Rnaset2 Rbis Cyp51 Retreg1 Perp Smad5 Clu Stap2 Tprg1l Tceal8
Vdac3 Grpel1 Babam2 Tbca Apoa1 Nme1 Dsp Farsb Lamp1 Mknk1 Gsr Kgd4 Cyp1a2 Nap1l4 Cib1 Tmem9b Serpina10 C5l1 Ywhah Rps8 Ndufb11 Ipo7 Gmfg Rpl39 Col4a1
Trappc13 Mmp2 Phb2 Pabir1 Micos10 Smim14 Cldn3 Atp5mc1 Rpl29 Pcbp1 Arl2bp Agt C3 Vrk3 Adora3 Tnfrsf9 Lurap1l G3bp2 Alb Egln1 Krcc1 C1qb Atp5f1a Afg3l2 Serpina3n
Rad23b Mbl1 Tat RT1-DMb Ctsl Apcs Cd14 Cxxc5 Cd63 Eif4e Sdcbp Selenof Dusp11 Sec11c Nupr1 Manf Rack1 Vmp1 Akap4 Hsd17b6 Tes Pfdn5 Vegfa Kdelr2 Selenow
Tgoln2 Ifngr1 Zc3h15-ps3 Ubl3 Tmed7 Rbbp7 Ninj1 Slc25a3 Cpt1a Slc38a2 Col18a1 Tmed2 A2m Ctla2a Cdc50a Ostf1 C4bpb Rpl32 Rps15

Down-regulated or lower (256):
Aadac, Abat, Abcb11, Abcc6, Abhd14b, Acaa2, Acadl, Acadm, Acads, Acly, Acox1, Acsl1, Acsl4, Acss2, Acy1, Adh1c, Adi1, Adipor2, Adra2b, Adtrp, Aifm1, Akr1a1, Akr1d1, Akr7a3, Alad,
Aldh3a2, Amacr, Anapc11, Ang, Ankrd46, Aox1, Apoc1, Apoe, Arhgef19, Atp5f1c, Atp5mc2, Azgp1, Baat, Bkgd, Ca5a, Cavin3, Cdip1, Cdo1, Cela1, Ces1c, Cideb, Cmbl, Comt, Copb2, Copz1,
Cox7b, Creg1, Csad, Ctdsp1, Cth, Ctsc, Cuta, Cxcl12, Cyb5a, Cyp2a2, Cyp2c11, Cyp2c6, Cyp2e1, Cyp2f4, Cyp3a18, Cyp3a23-3a1, Cyp4f6, Dcxr, Ddc, Dgat2, Dhtkd1, Dio1, Dmgdh, Dnase1l3, Dpp4,
Dpys, Echdc2, Eci3, Eef2, Ehhadh, Ei24, Enpep, Enpp3, Ephx1, Esd, Etf1, Etfb, Ethe1, Fabp1, Fads1, Fads2, Fasn, Fbp1, Fmo1, Ftcd, G0s2, G6pc1, Gadd45gip1, Gamt, Gbe1,
Gcgr, Gckr, Gclc, Gclm, Gjb1, Glyatl2, Gnmt, Grhpr, Gsta2, Gstm1, Gsta3, Gstt3, Gucy1b2, Haao, Hacl1, Hal, Hao2, Helz2, Hmgn1, Hrg, Hsd17b10, HSD3B, Hspa5, Hspa8, Immt, Inmt,
Insig2, Isca2, Ivd, Khk, Kmo, Kynu, Lamp2, Laptm4b, Ldha, Ldhd, Lhpp, Lias, Lipc, LOC100125365, LOC120101643, Lrp1, Lyar, Lypla1, Macrod1, Maob, Map2k5, Mcee, Mgat4b, Mgst1, Mif,
Mpp1, Mrpl15, Mrpl16, Mrps16, Mtarc1, Mtarc2, Mvk, Naxe, Ndufb8, Nedd4, Nit1, Nit2, Nme3, Nr1h3, Nrep, Nsdhl, Osbpl9, Osgin1, Otc, Pah, Papss2, Pccb, Pfkfb1, Pgrmc1, Pigr,
Plg, Pmvk, Ppa1, Ppdpf, Ppp1r3c, Prdx1, Prkd3, Prodh1, Prodh2, Prph, Psma4, Psma6, Psmb3, Psmb7, Psmc2, Psmd4, Psme1, Psme4, Psmg1, Pttg1ip, Pxmp2, Rab38, Rarres2, Rcbtb2, Retsat,
RGD1564906, RGD1565157, Rida, Rnase4, Rnf19a, Sdc2, Sdhb, Selenbp1, Selenop, Serpina3c, Serpina3m, Serpind1, Sigmar1, Slc10a1, Slc19a2, Slc22a1, Slc22a18, Slc27a2, Slc34a2, Slc37a4, Slc39a4, Slc66a2, Slco1a1, Snrnp25, Sod1,
Spp2, Srd5a1, St3gal6, Stac3, Stard10, Stmp1, Sult1e1, Sult2a1, Sumo3, Tent2, Tle5, Tmbim6, Tmem205, Tmem53, Tpt1, Trap1, Tsc22d1, Tsku, Tst, Tubb4b, Txn1, Ubqln1, Ugt2b15, Uqcrc2, Urah,
Vkorc1, Xpo7, Yipf1, Zfp36l1, Znrf1
